Organism: Homo sapiens
Source: Harmonizome dataset LINCS L1000 CMAP Chemical Perturbation Consensus Signatures
Set type: small molecule perturbation
Association: gene-small molecule associations by differential expression of gene following small molecule perturbation
Measurement: gene expression by L1000 assay

Increased expression (194):
SLC26A10P, DEXI, NINL, SOD1, TSNAXIP1, PRR14, A4GALT, SLC6A8, RSPH14, PMM1, CTSB, MNX1, APBA2, CTNNBIP1, HIF3A, NMB, SNTA1, TRAPPC9, LRRC23, PHYHIP, BCL7A, HIP1R, CD9, TSPOAP1, SPACA9,
UCHL1, BBOF1, ST14, GLUL, PITPNC1, SEMA6C, GPR162, RNF123, PDE8B, ZNF280A, PLTP, PRUNE1, SIAH2, RAB26, P4HA2, MSX1, MGP, NCAM1, DPP6, GALNT12, VPS11, INPP5J, ACVR2B, RHAG, APOE,
ALPK3, PDK2, RHOB, REEP2, FAM117A, GALNS, MAGEB2, CS, LTF, RPS28, EFHC2, LGALS3, MS4A3, WRAP53, SULT1A2, LIMS2, POLR2L, PTPRM, CD2, RALY, HTR6, RHCE, ST13, AKAP12, FUCA1,
CRYL1, CD1C, EFEMP2, POR, BARX1, CACNA1H, UBA52, TULP3, POLE, DNAJC4, CSNK2A2, VWA5A, DIXDC1, MED9, RAMP1, SPP1, GYS1, SPA17, FAM120C, ZNF384, EGLN1, ABCG2, BCORL1, MCF2L, ACSM5,
PKD1, FGFR3, PCSK1N, MYL9, SH2D1A, STARD3, ZNF467, TRIM17, RANBP10, PIERCE1, CLSTN1, CA8, ZSWIM8, FAXDC2, ATP8B2, PINK1, USP24, PSMD3, SPEG, LMOD1, OAT, CLDN7, AGAP2, PEX5, AMBRA1,
ATP12A, CDC34, TBX19, LTBP1, DNAAF1, DIP2C, PLOD1, RUVBL2, SNX6, PRKCSH, UBXN6, ZMYND10, H1-6, PIK3IP1, ASIC4, DLX5, OGFOD2, DNAH6, CEP104, NPEPL1, CXCR3, NDRG3, SERTAD3, BSCL2, IFT122,
RNF40, CFAP45, TPSAB1, APBB1, CYBA, SNF8, RETREG1, DCTN2, FURIN, KAZN, WBP1L, ERCC3, ZER1, ACTN1, HGSNAT, STIM1, ACTR5, LYST, DRAP1, KCNJ16, SULT1A1, FBXL2, TPPP, GNAZ, SAT1,
PHB2, MLXIP, CEACAM6, CHIA, DNAH7, AZU1, USP21, S100P, KDM5B, AMBN, MYLK, ACTL8, LZTFL1, RAB27A, OSGIN1, MYL1, CNPPD1, SLC22A5, EPB41L4A

Decreased expression (266):
ASCC3, IL37, RPS27L, WWP1, IL36G, YIPF4, ATP5PB, SNX29P2, NOAZFP, PCNA, VCPKMT, LCE2B, AADAC, LSM6, CAPZA1, CDH8, ANXA9, GAS2, FKTN, PEX5L, CNTNAP2, PMCH, KPLCE, ATXN3, CLIC5,
PPEF1, PANK2, HMGCS2, FETUB, RAN, ABCA12, PTH2R, TERF1, KCNB2, PLXNC1, SECISBP2, DYNC1LI1, ALDH7A1, ACAA2, KRTAP9-9, SEMA3C, RAP1A, DSC1, SLC38A4, PSMD7, EIF4G2, TMA16, HAL, MCF2, TMOD2,
CHRM3, CLCC1, UQCRB, HNRNPH3, RORB, FEZF2, LILRA1, SCN11A, MARCKS, PPIP5K2, ZNF217, DKK2, STK10, PTGER2, DMXL1, B3GALT2, ATG3, CMKLR2, RRP15, RNASEH1, PHF24, IL20RA, TRA2B, SPG11, DDX11,
FBXO22, TRIM22, L2HGDH, PTPRR, FOXD2, NCALD, KHDRBS2, UBE3A, TCHH, HNRNPA2B1, GPR22, UFM1, SUPT7L, BDNF, PDE6H, KNG1, STXBP5L, BICD1, MKKS, EMC2, CMA1, PIEZO2, SNRPB2, KCNV1, ACSL1,
ATRNL1, LIG3, C4BPB, GRM7, INHBE, ZNF770, TIMM23, HNRNPAB, FBXW2, TBR1, DUSP6, PSMG1, ACTL6A, IL36RN, TAF2, TCP11L1, LY6G6C, TFRC, THAP9, RUNX1T1, PRDM5, RNF32, SCN9A, YTHDC2, DMAC2L,
CEP63, SLC25A32, EIF3J, LUC7L2, UNC93A, NEK7, LRP1B, IL15, CSTF2T, KLK6, MGAT2, CCDC198, NUP93, PPP2R2B, CRHBP, HOXD3, SEH1L, PRND, ZNF440, C17orf75, DMC1, PLA2G2F, RAPGEF4, EIF3M, ABCA6,
TNFRSF8, LRTM1, RFPL1S, ZNF804A, DHX15, FFAR2, DCHS1, UBE2K, HAPLN1, AKT1, ZNF613, FRMPD1, FAM13B, G6PC1, HTR2A, INSL3, KRTAP1-1, SGCG, CETN3, AGL, TRAPPC13, EIF4E, FAM13C, ELOVL4, LRRC8D,
SKA1, SFPQ, TSHZ2, MYO7B, MLH1, MAP4K5, CYSLTR1, GNAT2, HNRNPR, UGT2B4, DPYSL3, CDH9, DNAJC2, TM2D3, FMR1, FOXRED2, ZNF81, MEX3C, TM4SF1, H2BC11, PRKAR1A, CMAS, AGBL3, COX7C, ATXN3L,
ZNF623, FBXO24, DEFB4A, LPA, CDSN, CDH18, OPA3, CEP15, NAA35, RTRAF, OPRPN, UBXN2B, MYH4, POF1B, FASTKD2, NOX3, HSD17B1, SLC17A6, CXCR2, CHD9, TUSC3, LCMT2, RALGPS2, MOBP, KARS1,
FANCL, HTR2C, NARS1, MACIR, PKIA, ELAVL2, ZFP69B, ERC2, ZNF146, KLK7, HECW1, WDR7, KHDRBS3, HNRNPK, RPP40, TMX1, CHRNB4, SLC4A10, G3BP1, TDO2, LRRC2, SKIC3, IMPG1, BPNT1, ALOX12B,
EBNA1BP2, CHTOP, NEK1, NPY2R, ABCE1, CYP3A7, TRIAP1, VGLL3, MINDY3, CNKSR2, KCNK15, RB1CC1, LDB2, ALLC, TNNI3K, LACTB2

Gene list: BRD-K37634338
